Gene list: Ctcf Rad21 Slk Kshv GSE138937 1
Species: Homo sapiens
Database: Enrichr library RNAseq Automatic GEO Signatures Human
Study: GSE138937
Set type: genes differentially expressed between conditions of a GEO RNA-seq study

Up-regulated or higher (250):
ALCAM, LOX, RIN1, TGOLN2, MED21, SREBF1, DCUN1D1, LGMN, ITGB8, FRYL, ATP13A2, ADAM17, NFIB, LIMD2, EEF1A2, EPHX1, SARDH, NPC1, SQOR, SPAG9, PTP4A2, FGF5, NEDD4, ANXA2R, PRDM11,
DHTKD1, STAG1, QPCT, IL20RB, SMAD5, CA13, COBLL1, PAPSS1, PDIA6, OSTM1, ADAM15, TMEM245, DPY19L3, IL13RA1, GNPTAB, GALNT1, HACD2, MAL2, RBPJ, DSE, ZBTB44, RAB3B, PLAT, EPDR1, TM4SF18,
MCAM, SHMT1, STT3B, LRP10, B4GALT1, GALNT7, RFFL, MYO5A, TCEA1, XYLT2, TM7SF3, ANPEP, GFRA1, MGAT2, PTPRG, S100A2, BMP2K, PTPRF, DENND3, SRPK2, SERINC3, ORAI2, MRC2, SPTBN2, CYBA,
NACC2, CANX, OSBPL8, INPP4B, CCDC47, CAPG, CMBL, ANXA1, FAF2, CTNNB1, ITPK1, MAPKAPK3, DPY19L1, CDH2, RAB15, LDLR, GNPDA1, SGCE, GPC1, PAX8, MEGF9, EDEM1, IGFBP4, TGFBR2, PPP3CB,
WSB2, MTPN, RRM2B, MPC2, COCH, IGF2BP3, TIMP1, MVP, LBR, MCCC1, FAM9B, PCYOX1, ETV1, ACAA1, RNASET2, CTSZ, ANXA2, CTSD, SFT2D2, ARSB, TMEM144, ASF1A, C2CD2, STX3, PSAT1,
FKBP14, PDLIM5, S100A1, LRRN4, IMPA2, CDS2, COL4A1, SLC16A3, PLEKHB2, CDC50A, PGAM1, EVA1B, DSG2, CPE, ARPC1B, TXNDC12, G6PD, ROR1, SGCB, ASAP2, NUP58, SLC38A1, ANO10, LRPAP1, ABCC3,
ARL6IP5, RP11-382A20.3, IL10RB, LYPLA1, ZNF217, DBN1, ST13, ADAM9, COL5A2, DCBLD2, PARD3, TMOD3, LEPROT, SEPTIN7, FGFR3, HIPK3, NT5E, PDIA4, EOGT, CYB561, SDC3, SLC6A6, SYPL1, WDFY3, SLC3A1,
ITGB2, LAMP2, SLC23A1, SYNC, IL27RA, TFPI, HGD, PRDX4, PLCD3, GPC6, ASPH, TMEM123, NCEH1, FGFR4, GALNT14, AZIN2, BTD, TMX1, ELK3, CRLS1, ZBED2, SLC35F2, ADAMTS3, CAST, N4BP2,
SLCO3A1, WDFY2, HYAL1, EZR, TOB2, ABCA1, CASK, LAPTM4B, ACLY, SELENOF, MCFD2, PPP2CA, ITM2C, HOOK1, AGO2, P3H4, GDPD5, EHHADH, SLC4A4, PFKL, EFHB, EPHA5, PHLPP2, RNF6, SMAD3,
PRKCSH, TSPAN4, SEPTIN10, KISS1, EDIL3, ATP2B1, SIGIRR, PRCP, SATB2, FXYD5, RP11-356M20.1, WWP1, FNDC3A, LRRC58, NTM, SH3D19, PPP6R3, SNTA1, GSN, ENG, CLCC1, SFXN1, CDV3, SLC31A1, KLF3

Down-regulated or lower (250):
DGLUCY, MORN4, RCAN1, NLRC5, RNF144B, NUDCD3, CSF1, PHTF2, GRPEL2, SOX4, CHORDC1, CXCL16, RAD21, S1PR1, APOL6, BAMBI, VPS41, SGK1, HDAC5, CEP72, C1S, KANSL3, TRANK1, ACTG1P20, TXNDC16,
TXNRD1, TSPAN13, SPCS3, PDHX, HSP90AA1, IER5, DCDC2, DHX58, TNFRSF21, CXCL2, CLCN7, SOCS3, DUSP16, BICDL1, PLCE1, SPART, BLVRB, SMG5, TPM1, MDM2, GUCY1A1, SLC37A3, PDP1, BBC3, RNF41,
CCNG1, KLF8, THBS3, ZFAND3, PXN, SAA1, PFKP, TMEM126B, RHOBTB1, NUAK2, EBI3, APOL2, PSMB8, ORMDL3, SEMA3A, CMPK1, NRG1, C1orf198, TRIM69, PPM1K, DNAJB2, ABCC1, ATF3, PLEKHA2, NEURL3,
CXCL3, MFAP3, IFIT1, ZNF252P, EPAS1, NAPB, BHLHE40, AAGAB, CITED2, CXCL5, HLA-C, NABP1, JAK1, PITPNM3, ZFYVE26, RAB11FIP4, SMPDL3B, ARHGAP42, RND3, IFRD1, SLFN5, SYNGAP1, BTN3A1, SULT1C2, ATAD1,
FEM1B, VAC14, SEC61A2, PLPP3, NIBAN1, ARPIN, IFITM3, MAPK8IP3, TRIM22, TUBA1A, ASNS, PAK1, SH2D3A, HLA-B, RTN4, MAFK, RIOK3, ELL2, PRICKLE1, P3H2, BZW1, IGFBP3, SLC8A1, HES4, ADGRG6,
CDC42EP3, MYLK, UAP1L1, FLCN, PITPNM2, AJUBA, SERPINE1, ACTG1, RPSA, LPAR1, C1R, HSD17B14, UPF3B, MFSD1, PIM1, LIMCH1, BBOF1, MECP2, PRAG1, TES, PFKFB2, LONP1, ZNF641, ID3, GREB1L,
DHDDS, TSPAN33, IL6ST, MLLT6, LRATD2, GUF1, SNHG32, GPRC5A, ZFP69B, MTG2, IVNS1ABP, IL15, ATP6V1C1, ARL8B, TMX2-CTNND1, POGK, MED8, CLDN15, GADD45B, FBF1, ADGRG1, LARS2, STAC, IL1RAP, RBMS2,
FAM168A, CAPZA1, PCDHGB5, OAS1, KLF4, KITLG, HLA-F, EPHA3, CXCL1, EPB41, SCPEP1, RHOQ, ROCK1P1, ARHGEF35, GPC4, SIRT2, CYB5R5, BCL2L2, SMARCC1, ELF3, IFITM1, CXCL8, RCBTB1, KAZALD1, TPP1,
CHP1, FAT4, DTX3L, DUSP1, MIPEP, STAT2, EFNA1, LIMA1, NCBP2, PPM1H, KCNJ2, ATF4, CFAP263, ZFAND5, SLC46A1, ABCA5, MDH1, HSPB8, PHLDA1, DDR1, NRXN3, ZNF512, KCTD7, TOR1B, RHOB,
ZNHIT6, FAM13B, APBA1, TSR2, PDXDC1, KCNH1, EFEMP1, ASAH1, FILIP1L, ARFGAP1, UBXN11, NAV3, TBC1D2, C20orf96, C8orf33, NUPR1, LRRC37A16P, CASP4, ARHGEF9, TMEM184A, RP11-206L10.2, TACC2, LRBA, YARS1, GBP3
